Gene set: CPC017 MCF7 24H-lawsone-10.0
Species: Homo sapiens
Database: Enrichr library LINCS L1000 Chem Pert
Set type: genes differentially expressed after treatment with a drug or compound
Resource: https://clue.io/

Up-regulated or higher (28):
- SYNGR3 (synaptogyrin 3)
- PROS1 (protein S)
- HUNK (hormonally up-regulated Neu-associated kinase)
- EP300 (EP300 lysine acetyltransferase)
- MBNL2 (muscleblind like splicing regulator 2)
- CLN3 (CLN3 lysosomal/endosomal transmembrane protein, battenin)
- ATXN10 (ataxin 10)
- ANKRD12 (ankyrin repeat domain 12)
- MISP (mitotic spindle positioning)
- NOC2L (NOC2 like nucleolar associated transcriptional repressor)
- HMBS (hydroxymethylbilane synthase)
- CD81 (CD81 molecule)
- AK2 (adenylate kinase 2)
- METTL4 (methyltransferase 4, N6-adenosine)
- BNC2 (basonuclin zinc finger protein 2)
- KCND3 (potassium voltage-gated channel subfamily D member 3)
- AMDHD2 (amidohydrolase domain containing 2)
- RPAP1 (RNA polymerase II associated protein 1)
- CASKIN2 (CASK interacting protein 2)
- PTK2B (protein tyrosine kinase 2 beta)
- ERAP1 (endoplasmic reticulum aminopeptidase 1)
- ERGIC3 (ERGIC and golgi 3)
- DSG2 (desmoglein 2)
- USP14 (ubiquitin specific peptidase 14)
- CLN5 (CLN5 lysosomal BMP synthase)
- TMEM258 (transmembrane protein 258)
- DICER1 (dicer 1, ribonuclease III)
- CD47 (CD47 molecule)

Down-regulated or lower (6):
APOE, EIF2B3, MIR9-1HG, CEP68, RETREG2, CLEC7A
